BRD-K76937233
Homo sapiens, Harmonizome dataset LINCS L1000 CMAP Chemical Perturbation Consensus Signatures

Set type: small molecule perturbation
Association: gene-small molecule associations by differential expression of gene following small molecule perturbation
Measurement: gene expression by L1000 assay

Increased expression (198):
ADGRA3, WWOX, FRAS1, MSRA, ENOSF1, FZD1, FHIT, TRIB2, SLC35D2, TMEM50A, F3, SOD2, PCCA, SOCS6, CPQ, CDC14B, NUP43, METTL9, RNF138, TXNRD3, ARG2, LSAMP, S100A6, MED8, BDKRB1,
CTBS, ATMIN, ZER1, GALNT1, WTAP, CLN8, TMEM63A, PPIA, PENK, TMBIM4, DIMT1, TMEM100, CSN1S1, YES1, BAG5, ARL2BP, MAGI2, NMU, PIGK, AUTS2, PRSS16, SYNDIG1, CPM, STK32B, TBC1D5,
SCNN1B, SEPTIN7, CADPS2, ITM2B, CREBL2, ELK3, SPTLC1, SLC16A7, TNMD, TMT1A, UGT8, NEDD4L, EGLN1, KRT5, TPK1, PLPPR1, LALBA, CSRP2, GPRC5B, VPS50, CDS1, ABCA5, MAGEH1, FCGBP, ZMYM1,
NCALD, TOPBP1, CISD1, KLHL2, VAPA, COQ7, RPL37, COLGALT2, BCL2, HMGN4, CYRIA, TTC28, SLC25A24, PHLDA1, GABRP, KAZN, MAGT1, PPIE, TBP, PYROXD1, ENTPD4, ERMAP, SYNM, TMSB10, IL1A,
USP14, PPP1R9A, POU4F1, PLA2R1, GOLGA7, SEMA6D, CCT6B, TEAD1, SH3YL1, ADRB2, VEZF1, DNALI1, RALBP1, GPM6B, KDSR, NDRG2, TBC1D12, CAT, HPS4, DERL2, FBXL4, FPR1, AHCYL1, PDE9A, ALB,
SUPT7L, MRS2, ARFIP1, RBBP8, WDFY3, IGFBP1, KANK2, PSCA, PDSS2, C1orf56, P3H2, LPAR1, IMPACT, ZNF271P, VEGFA, RGL1, SSPN, SLC15A2, MFSD1, TMEM9B, MEIS2, HSPA2, CLEC3B, B3GAT1, GOLGA8A,
PRAME, OGFRL1, KDELR2, ULK2, RPL23A, RP2, LARP6, PFKFB4, SEC23B, HFE, TMEM134, NIPSNAP2, KCTD3, USP46, DENR, ANKMY2, NAV2, GATA1, ROPN1B, PPP4R1, FIP1L1, MCUB, SH3BGRL, TBC1D15, TLR1,
PLLP, LMF1, TMX1, PNMT, ZIC1, PDGFRA, OLIG2, KRABD4, AMPD3, EHHADH, SCRN3, KLF2, DENND2D, CSN2, SNAPC1, FCMR, TMEM33, TSPAN13, E2F3, SNX3, TMEM165, SLC35E3, SPCS3

Decreased expression (246):
SERTAD3, SCCPDH, PSMD1, FKBP15, WDR55, ITGB3, HIGD2A, GUCY2C, CACNB3, SNRPF, SLC66A3, SLC9D1, ASMT, ETFA, HES2, VAMP5, APOBEC1, EEF1A2, DKK3, BAK1, ZNF232, AICDA, GNB3, ATXN1, DOK4,
IL9, BICRA, SLC17A9, ANAPC15, COL4A2, CUL3, CBX4, SIT1, BPTF, STK25, ADRM1, MYO9B, PCDHA2, UPF2, TGM2, GHSR, NRBP1, TPI1, SFTPA2, LCT, NCLN, SSUH2, MKI67, MRPL33, POLR2E,
VIL1, GSK3A, RAB3B, GRINA, JPT1, TPX2, ZC3H3, ATAD5, DLG4, IL22RA1, FBRS, THAP4, HARS1, ZYX, SFTPB, TXNL4B, SCGN, ARID3A, ECH1, IL32, TNRC6B, GTF2F2, EVL, SMG5, UQCRC1,
ANXA6, FLT4, SYMPK, OAS3, ATP5F1D, MROH9, SLC2A4RG, PKMYT1, CAPN10, H2BC14, MRPL4, NT5DC2, FSTL3, NDUFAF5, MYO7A, DUSP3, PACC1, NR1I2, FKRP, MRPS12, SH2D2A, FYCO1, CLTB, SLC3A1, BDH1,
SNRPA, PSMD8, CD99, PLXNA3, PRDM12, ARHGDIA, MAB21L2, RAB5C, MGAT4B, HSF1, DTYMK, TAS2R7, ETHE1, RBCK1, IHH, TRIB3, RPL36AL, CSH1, CKAP5, SRPK3, SFTPC, CD80, PCDHA6, UIMC1, AKAP13,
JAK3, RABL6, GNRHR, GALNT2, PEX5, STMN3, IFIH1, MAP3K12, DNPEP, KCNAB2, ZNF324B, RFX2, HOXC11, E2F8, TBX10, HMGB1, EIF5B, UBE2S, ARHGEF1, MYBL2, TMED9, HELZ, SH2B1, FDXR, POF1B,
H2AZ2, RIMBP2, NUCLEOLIN, STARD5, CEACAM4, UAP1L1, H2BC3, FAM124B, DAG1, POLR3B, DAZAP1, JCAD, OR2S2, ANKRD40CL, IL3, TNFAIP1, TIMM13, MAP4K2, ZNF335, TGIF2, USP18, PDHX, KLC2, ATP5F1B, LAMTOR2,
CACNB1, ABCD1, ADA, NBEAL2, ADRA1D, HIF3A, RAP1GAP2, ELF1, MZB1, IL21R, PDCD5, CDR2L, ZNF384, STX1A, SCLY, PADI1, MSX2, GTSE1, TUBB2A, CDH12, TAC3, KIAA1549L, NOC2L, HS1BP3, MAGEA4,
TOMM22, TMA7, GNAO1, PLEKHM2, LARP1, UBAP2, ADISSP, STARD13, ATXN8OS, HMGA1, ZMYND8, TTLL4, AMBRA1, MMS19, SRM, VAV2, ELL, EEF1B2, OGFR, CHGB, RPAP1, GH2, AURKB, CAD, LRRC32,
GPR50, CBX6, RNF126P1, ZNF34, ACTMAP, LMCD1, SSBP3, SAE1, CYP27A1, AEN, ABR, DUSP10, MGAT1, COMMD9, CHRNA5, EPHB4, MISP, CALCRL, ARID3B, BAX, EPPK1
